CPC012 SKB 24H-BRD-K72615639-10.0
Homo sapiens, Enrichr library LINCS L1000 Chem Pert

Set type: genes differentially expressed after treatment with a drug or compound
Resource: https://clue.io/

Up-regulated or higher (31):
ADAMTS8, ADRA1A, ALG8, ANAPC5, APAF1, ASMTL, BAX, BIRC2, C5, CACYBP, CCL25, CTRB2, CYP1A2, EPN2, GRN, GTF2H3, HUNK, HUS1, INO80B, KAZN, LMX1B, MVB12B, NOX4, OSGIN1, PLCE1,
PPP1R14B, SLC52A1, TFEB, TMEM132A, TOX4, ZNF10

Down-regulated or lower (20):
- ASMT (acetylserotonin O-methyltransferase)
- BABAM2 (BRISC and BRCA1 A complex member 2)
- CALML5 (calmodulin like 5)
- CCDC25 (coiled-coil domain containing 25)
- CCL5 (C-C motif chemokine ligand 5)
- CIB2 (calcium and integrin binding family member 2)
- CRYZ (crystallin zeta)
- GLI2 (GLI family zinc finger 2)
- HDGFL3 (HDGF like 3)
- HMBS (hydroxymethylbilane synthase)
- KRT12 (keratin 12)
- NUP133 (nucleoporin 133)
- ZNF783 (zinc finger protein 783)
- ZNF787 (zinc finger protein 787)
- ZNF79 (zinc finger protein 79)
- ZNHIT2 (zinc finger HIT-type containing 2)
- ZNHIT3 (zinc finger HIT-type containing 3)
- ZNHIT6 (zinc finger HIT-type containing 6)
- ZSCAN12 (zinc finger and SCAN domain containing 12)
- ZYX (zyxin)
